ABT-724
Homo sapiens, Enrichr library LINCS L1000 Chem Pert Consensus Sigs

Set type: genes differentially expressed after treatment with a drug or compound
Resource: https://maayanlab.cloud/sigcom-lincs/#/Download

Up-regulated or higher (250):
PFKFB3, BAG4, PCOLCE2, GREM1, NMU, NKG7, GNAS, ALDH2, ENDOG, FMO2, SLC2A10, DHRS3, GPX1, GPD1L, EGFL6, KRT13, CXCL5, PFKP, COQ8A, SAMHD1, DDX3Y, MT1HL1, ACKR3, GLUL, IFITM1,
MLF1, SRD5A1, S100A12, SERPINF1, TFPI2, SLC39A4, IFITM2, PCP4, CA12, CCNB2, SCNN1A, ENTPD3, ESRP1, SLPI, SDF2L1, OXA1L, COL6A2, SOBP, FAM162A, EBP, ELF3, PRRG4, GADD45B, IFRD2, CYBA,
FBXO11, TACSTD2, MT1E, UCP2, HMOX1, CFB, MT1X, KLK11, LAMP5, CD200, PCNA, IL1RN, RBM7, PPIF, AQP9, GOLT1B, TKT, ST6GALNAC5, WNT5A, LCN2, FLT3, KDM5D, SCGB1D2, ASRGL1, GPR137B,
PITX1, BACE2, CXCL6, TUBA4A, MUC5B, CAPN1, PLA2G2A, AK4, GZMB, INSIG1, SERPINB5, RARRES1, SMARCD2, PPDPF, SFRP1, RRAGD, LMNB1, LAMC2, PDGFRL, LSM5, ENSA, CCL4, PTTG1, SCG5, EXPH5,
GPM6B, GGCT, CTSH, MED21, ALOX5, DIPK1A, ALDH1A2, HP, AK1, G0S2, PAIP2B, SPON2, SLC19A2, MYCL, MYOC, SPAG4, C3, RRBP1, GSTP1, CAPG, PDLIM4, CDC20, PLOD2, PPP1R3C, ADK,
TFF3, KYNU, SRC, CYP39A1, PTGER2, CRISP3, PSMB10, CASP3, IER3, GINS2, FADS2, ZBTB10, EEF1D, ALDH1A3, IDH2, TNFAIP6, ADO, TIMP4, LMO4, CD83, ALDH3A1, PUF60, S100A14, GFPT2, CCNF,
GSTT1, SLCO1B3, OPTN, HMMR, PLAUR, BST2, PPM1H, TRIP10, SCEL, SORD, EDF1, LEFTY1, EPHB2, WFDC2, STXBP6, HS3ST1, SAMSN1, TYRP1, HOPX, MAP3K8, PHLDA1, CCL20, STIMATE, PDE4A, UPP1,
LZTS3, CST6, ARHGAP44, SLC39A8, MT1G, MYBL2, CEP57, CBR3, CYP4B1, RPS4Y1, PTGER4, RNF167, DPT, LRIG1, EHF, INTS6, MT1F, ARID5B, MLPH, PDZRN3, TECR, ISL1, LGALS1, BCL2A1, SFN,
RUBCNL, GPX3, C1S, ATF3, POLD2, LIF, GM2A, PLAAT3, TGFBI, TUBB, IMPDH2, ARPC5L, GREB1, ZBTB18, MMD, GATM, CHL1, JPT1, ANXA6, TNFAIP3, CCL19, HMGCS1, OLFM4, CHEK2, C1R,
NKX3-1, SPINK5, TCN1, CSTA, PTEN, CENPU, RHCG, S100A8, KLK10, PGAM1, EIF1AY, PROM1, USP9Y, PLK1, ARL6IP5, EPHX1, SEC61G, ECM1, CXCL8, TRIP13, LTF, AHNAK2, GATA6, SERPINB2, PLCB4

Down-regulated or lower (245):
ABCC1, ABCC3, ABCG1, ABCG2, ABHD3, AGAP1, AKAP9, AKR1C3, ALB, ALDH1A1, ALDOB, AMIGO2, ANPEP, ANXA1, ANXA4, ASNS, ASS1, ASXL2, ATP10D, ATP2A3, ATP2B1, BASP1, BCAM, BEX3, BTNL8,
CA2, CALCRL, CANX, CASP10, CAV2, CAVIN2, CCN3, CD2AP, CD55, CD58, CDC25B, CDH11, CDHR5, CES2, CHAC1, CHST15, CHST2, CIAO3, CNN3, COG7, COL11A1, CPA3, CREG1, CTNND1, CYTL1,
DAPK1, DCLK1, DDX3X, DEPP1, DGKD, DGKZ, DLC1, DMXL2, DNAJA3, DOCK2, EAPP, EFNB2, EHD3, EMCN, EMP1, ENTPD4, EPAS1, EPCAM, ERBIN, EXT1, EZR, F2R, F2RL1, FABP1, FAF2,
FAM168B, FASTKD1, FCGRT, FLI1, FLT1, FOXF2, FST, FYB1, FZD6, GADD45A, GASK1B, GBA3, GCC2, GIMAP4, GIMAP6, GPA33, GPER1, GRB10, GRP, GUCA2A, HBD, HEPH, HES1, HEY1, HSD17B11,
HSPA8, IARS2, IFNGR1, INHBB, IPO13, IRS2, ITGA6, ITGBL1, ITM2C, ITPR3, JAG1, JAM3, LGALS4, LPIN2, LRRC1, LTBP1, LY96, MAGED1, MAN2A1, MAP4K3, MBNL2, MBOAT7, MERTK, MGAT4B, MLLT11,
MME, MRTFB, MTA1, MYLK, MYO1B, NBPF10, NCKAP1, NEDD4, NEDD9, NEK7, NELL2, NID1, NOTCH1, NOTCH3, NPY1R, NR3C1, NRCAM, NTS, NUSAP1, OBSL1, OFD1, OSBPL10, P3H2, PAPSS2, PCDH9,
PDGFC, PEG10, PER1, PGGHG, PIEZO1, PIEZO2, PIGB, PIK3CA, PLS3, PLXNA1, PNN, POLR3E, POSTN, PPIC, PPP2CB, PPP4R3A, PPP6R2, PRKCH, PRKD2, PRSS8, PTN, PTPRM, PTPRN2, PXDN, RABEP2,
RALB, RASGRP3, RBM26, RBM3, RERE, RNF6, RRM2, RTN2, SCG2, SCN3A, SGSM2, SH3TC1, SI, SIRT3, SLC16A1, SLC25A14, SLC26A2, SLC26A3, SLC35E2B, SLC38A2, SLC7A9, SLC9A1, SMC1A, SMPDL3A, SMYD2,
SNAP23, SNCA, SORBS3, SPATA20, SPP1, SPRED2, SPTSSA, SSX1, STC2, STEAP3, STK32B, SULT1A1, SULT1A2, SYBU, SYT1, TAF2, TAL1, TCEAL9, TCL1B, TEK, TES, TGFBR2, THBS1, TIMP3, TLE1,
TLR4, TM4SF1, TMEM131L, TMEM204, TNFRSF11B, TRIB2, TRIB3, TSPAN7, TYMS, UBB, UGT2B15, VEGFA, VNN1, ZBTB35, ZEB1, ZNF160, ZNF266, ZNF500, ZNF512B, ZZEF1
